Organism: Homo sapiens
Source: Enrichr library Disease Perturbations from GEO
Set type: genes differentially expressed in disease samples or models against controls
Resource: http://www.ncbi.nlm.nih.gov/geo/

Up-regulated or higher (278):
YBX1, PDIA3, MT1X, NFKBIA, CSNK2B, ISG20, GPRC5A, RPL13AP6, ANXA2, ACTG1, UCP2, SGK1, PI3, MT1HL1, RPL28, PLBD1, PLSCR1, SERPINB5, IGHV3-23, FOSB, DHRS9, DEFA5, FAU, POU2AF1, TCIM,
SPINK4, IGHV4-59, RPL34, AKR1B10, FOS, SELENOT, KRT18, NR4A2, RPL36, CD59, TMEM248, SEC61A1, DDIT4, LCP1, KLF6, TUBA1B, CLDN3, RPS26, KRT19, IFI27, PPP1CA, RPS11, INPP1, MT1H, MISP,
TPM4, PMP22, TPD52, HSPA1B, EPHA2, PSMA3, SPINK1, PPP4C, EIF1B, MLIP, SERPINA1, CTCFL, HSP90AB1, PRSS8, TUBB3, RAC1, SLC25A6, RND3, CA4, IGLC7, IARS1, TFF3, ACTR3, MT2A, CYP51A1,
MT1F, HSPA1A, RPS5, HSPH1, ARPC5, DDX21, AOC1, AGR2, IGKV4-1, CYBA, ASS1, EIF6, CFL1, SLPI, UBA1, IGHG2, FABP1, GSTP1, MARCKSL1, ARF1, TUBB4B, SOD1, S100A6, CST3, SLIRP,
UBD, VPS52, MAP1LC3B, ZG16, IFNGR1, TSPAN1, TIMP1, RAB25, ALDOA, RAB1B, IL2RG, HBEGF, PIGR, SPINK5, PDZK1IP1, CKAP4, CR2, ZFP36, DUSP1, KRT8, PHLDA2, PRDX1, ARF4, IER3, KCNK1,
TMSB10, EIF3CL, SYNGR2, CAP1, RPL13A, S100P, CYAT1, ATF4, TCL1A, CAPN5, GLRX, HLA-B, KLF2, DUSP5, XBP1, PRR13, CLCA1, HSPA8, TMSB4X, TMPRSS2, CSTB, RFTN1, ACTB, TFF1, DNAJB1,
PTGDS, TUBB, EIF2S3, RGS2, HLA-A, OLFM4, MS4A1, PPP2CA, ARPC1A, MALL, LOC652493, VDAC2, RAC2, GSN, TM4SF1, PLA2G2A, RPL31, TSPO, TOB1, RAB5IF, JUNB, ACTR2, SLC20A1, CLTB, ERH,
TUBA1C, CCL20, YWHAZ, SIK1, SSR4, EIF4A1, APIP, P3H2, RPL18AP3, GNE, TSPAN8, SLC38A1, DUOX2, KLF4, NPC2, RHOC, LGALS3BP, EHD4, HSP90AA1, CEACAM7, VASP, ODC1, PYY, CD55, GTF2A2,
DMBT1, DNAJA1, COX8A, ENO1, DEFA6, EGR1, HERPUD1, MRPL3, CCT4, CD177, PTP4A1, CEACAM6, RAN, RHOB, CD9, IGLV2-11, RNF19B, CD74, PLAC8, PLIN3, H3-3B, HLA-F, MUC2, PSME1, HSPA5,
UBC, ATF3, FGFBP1, CHCHD2, GCG, PMAIP1, GPX2, COMMD8, PDE9A, S100A11, PPIB, HSD17B12, LMBRD1, TSC22D3, AQP8, FCGBP, CEACAM1, CTSE, MUC13, CXCR4, SH3BGRL3, IGK, PCBP1, P4HB, IGLV1-44,
SRI, CLIC1, LRP10, FDFT1, LGALS4, BTG1, SNRPF, NOP10, PELI1, RAB8A, IGKV3D-15, GCNT3, RPS25, TAGLN2, LCN2, PKM, CEACAM5, CLDN4, EZR, IGLV2-23, YWHAH, SLC38A2, TENT5A, JPT1, INSL5,
GALNT7, PFN1, LEFTY1

Down-regulated or lower (322):
KCMF1, CLCA4, IDH1, EEF1G, UBA52, KRT10, MYO1C, COX6B1, CYCS, RPL29, CCDC47, RPS8, RPL11, CDH17, SLC25A5, CEP170B, MEP1A, UGT1A4, GOT2, PNRC2, MTCH1, HADHB, ZNF160, CD14, RPL18,
SUCLG1, ADIRF, ACTG2, ADAMDEC1, KLF5, ID2, FAM162A, FN1, TPT1, QARS, BZW2, NBPF14, RPS21, CKB, KCTD12, RPLP1, RPS27A, ATP5F1E, A2M, NDUFA10, LGALS1, TSC22D1, FUCA1, UGT2B17, TACC1,
COX5A, ATP5F1B, NDRG1, RPS15A, IGFBP3, PFDN5, S100A4, MYLK, NACA, EEF2, RPL7, SLC26A2, CAPN2, CTDSP2, ARL2, ERN2, CD63, RPS14, RPL35, CNN1, PACSIN2, COX7A2, RPL23A, KTN1, ISCU,
CHGA, VDAC3, GAS6, TFRC, UQCR11, NDUFAB1, RPL17, ACTA2, SORL1, AHNAK, LRRFIP1, RPL14, CS, UGP2, UQCRH, NBPF15, CFD, MEA1, TMEM45A, TPSAB1, COL3A1, LIPA, RPSA, HNRNPA1P10, CSTA,
RTN4, PKD1P1, S100A9, FTH1, TPM1, RPL30, ATP1B1, RPS17, DSTN, COL1A2, MAOA, FAM114A1, ATP5PB, FTL, S100A10, EIF3E, EIF3K, RPL6, TXNIP, BEX3, MNX1, DSP, MS4A12, MKNK2, SPARCL1,
CLDN8, HUWE1, ADD3, RPS24, RPL37, KRT1, MYH11, HINT1, RPL3, NACA4P, BLCAP, AP3S1, RPL38, VCL, JTB, DGKD, MYL10, RPS27, MYL9, PAPSS2, EEF1B2, GSTO1, RPS13, HNRNPA1, MYL6,
PDLIM1, SNRPD2, PDXDC1, HAUS2, ITM2B, PABPC1, RPL37A, CXCL14, RPL5, REXO2, CHP2, H1-0, ATP5F1C, CCNG1, PABPC3, ITM2C, UQCRQ, ATP5MC3, POSTN, CUTA, RPL7A, DYNLRB1, S100A8, SPCS2P4, HMGN1,
PRR15L, NOP53, PDE4C, TDP2, RLIM, IFITM2, ATP5PF, COX6C, NXPE4, H2AC19, ADH1C, RPL22, RPS23, RPL4, COX7C, HMGB1, RPS3, CD24, CXADR, MXRA7, CCL2, MDH1, PGM1, NDUFC1, WFDC2,
AFTPH, RPS27L, PTPRO, RPL10, EIF3L, FHL1, RPL36A, JCHAIN, TMA7, HBB, EIF3D, SPRR1B, NARS1, RPS6, RPL24, DCN, RPS20, RPS14P3, LHFPL2, METTL9, COX4I1, NDUFB2, DDX5, SELENOP, ATP5MJ,
TOMM6, TMEM59, RPS18, RPL13, RPL19, OPHN1, DNMBP, RBM47, ZNF721, RPL41, LGALS3, RPL12, RPL27, VIM, CALM2, DDAH1, FKSG49, RPS2, UQCRFS1, IFITM3, HLA-DPA1, CES2, EIF4A2, EPCAM, CAMK2N1,
RPS3A, GEM, SELENOW, H4C3, FSTL1, B2M, MRPL49, ATP5MG, PTMA, COX7A2L, ATP1B3, NPIPB5, NBPF10, PTTG1IP, RPS16, PRDX6, FAT1, KRT13, RPS9, SFN, COX7B, LOC100507328, CDIPT, GPNMB, SELENBP1,
NUPR1, UQCRC2, ATP5F1A, RETREG1, CA2, RPL9, SEC11A, SUCLG2, BCL2L14, RPL39, NDUFB5, RPL32, RPL21, AHCYL2, LDHA, BTF3, BTNL3, TOMM7, RPS4X, MAT2B, SDHAP1, LAMA3, CPA3, KRT20, MGST3,
HLA-DRB1, RPL26, IGF2BP2, CYFIP1, SLC25A3, PCK1, RPL8, GOLM1, CSRP1, TPSB2, GUCA2A, S100A7, CEBPA-DT, RPL15, LAPTM4A, RPN2, EEF1A1, RPL27A, TAGLN, HMGN2, EIF4A3, NCOA4

Set: cystic fibrosis DOID-1485 human GSE15568 sample 833
Study: GSE15568
